cefamandole-4718
Homo sapiens, Harmonizome dataset CMAP Signatures of Differentially Expressed Genes for Small Molecules

Set type: small molecule perturbation
Association: gene-small molecule associations by differential expression of gene following small molecule perturbation
Measurement: gene expression by microarray

Increased expression (99):
- PTHLH (parathyroid hormone like hormone)
- LOC157562
- ATM (ATM serine/threonine kinase)
- MEF2D (myocyte enhancer factor 2D)
- MR1 (major histocompatibility complex, class I-related)
- PLD2 (phospholipase D2)
- IL5RA (interleukin 5 receptor subunit alpha)
- CASP2 (caspase 2)
- GRK2 (G protein-coupled receptor kinase 2)
- SFTPB (surfactant protein B)
- CXCL6 (C-X-C motif chemokine ligand 6)
- TBL2 (transducin beta like 2)
- GNL3L (G protein nucleolar 3 like)
- ZNF675 (zinc finger protein 675)
- CSF1 (colony stimulating factor 1)
- NDRG2 (NDRG family member 2)
- TRD (T cell receptor delta locus)
- CDK18 (cyclin dependent kinase 18)
- NUPR1 (nuclear protein 1, transcriptional regulator)
- ABCB9 (ATP binding cassette subfamily B member 9)
- DFFB (DNA fragmentation factor subunit beta)
- MELTF (melanotransferrin)
- RPS2 (ribosomal protein S2)
- EFNB3 (ephrin B3)
- GREB1 (growth regulating estrogen receptor binding 1)
- EFNA3 (ephrin A3)
- RRAGB (Ras related GTP binding B)
- ARTN (artemin)
- AKR7A3 (aldo-keto reductase family 7 member A3)
- MTHFR (methylenetetrahydrofolate reductase)
- OGDHL (oxoglutarate dehydrogenase L)
- GID4 (GID complex subunit 4 homolog)
- CDC14A (cell division cycle 14A)
- KITLG (KIT ligand)
- SFRP4 (secreted frizzled related protein 4)
- PCDHGB5 (protocadherin gamma subfamily B, 5)
- STRN3 (striatin 3)
- LAT2 (linker for activation of T cells family member 2)
- DTX3 (deltex E3 ubiquitin ligase 3)
- PARD6B (par-6 family cell polarity regulator beta)
- HOXB2 (homeobox B2)
- ZNF652 (zinc finger protein 652)
- FAM30A (family with sequence similarity 30 member A)
- ZNF304 (zinc finger protein 304)
- MBTPS2 (membrane bound transcription factor peptidase, site 2)
- COL5A1 (collagen type V alpha 1 chain)
- PLEKHA2 (pleckstrin homology domain containing A2)
- RASAL2 (RAS protein activator like 2)
- PDHA1 (pyruvate dehydrogenase E1 subunit alpha 1)
- DCN (decorin)
- ASIC1 (acid sensing ion channel subunit 1)
- TGFB2 (transforming growth factor beta 2)
- NCALD (neurocalcin delta)
- SCAF4 (SR-related CTD associated factor 4)
- ZNF34 (zinc finger protein 34)
- RFXAP (regulatory factor X associated protein)
- RUNX1 (RUNX family transcription factor 1)
- RALGPS2 (Ral GEF with PH domain and SH3 binding motif 2)
- NUP54 (nucleoporin 54)
- RS1 (retinoschisin 1)
- EVA1B (eva-1 homolog B)
- PPIL2 (peptidylprolyl isomerase like 2)
- CD47 (CD47 molecule)
- TAPBP (TAP binding protein)
- GULP1 (GULP PTB domain containing engulfment adaptor 1)
- SLC43A3 (solute carrier family 43 member 3)
- CYP26A1 (cytochrome P450 family 26 subfamily A member 1)
- TMEM63A (transmembrane protein 63A)
- ZNF24 (zinc finger protein 24)
- LIMCH1 (LIM and calponin homology domains 1)
- GGA3 (golgi associated, gamma adaptin ear containing, ARF binding protein 3)
- TESC (tescalcin)
- KCNJ3 (potassium inwardly rectifying channel subfamily J member 3)
- ZNF76 (zinc finger protein 76)
- FH (fumarate hydratase)
- PIM2 (Pim-2 proto-oncogene, serine/threonine kinase)
- DCBLD2 (discoidin, CUB and LCCL domain containing 2)
- ADGRG2 (adhesion G protein-coupled receptor G2)
- RNGTT (RNA guanylyltransferase and 5'-phosphatase)
- CRMP1 (collapsin response mediator protein 1)
- QKI (QKI, KH domain containing RNA binding)
- ZNF750 (zinc finger protein 750)
- PCDHA6 (protocadherin alpha 6)
- BMP5 (bone morphogenetic protein 5)
- DUSP4 (dual specificity phosphatase 4)
- HFE (homeostatic iron regulator)
- KAZALD1 (Kazal type serine peptidase inhibitor domain 1)
- PATZ1 (POZ/BTB and AT hook containing zinc finger 1)
- GNAQ (G protein subunit alpha q)
- VEZT (vezatin, adherens junctions transmembrane protein)
- CTBP2 (C-terminal binding protein 2)
- PSME4 (proteasome activator subunit 4)
- CXCR4 (C-X-C motif chemokine receptor 4)
- IL6ST (interleukin 6 cytokine family signal transducer)
- STAG3L4 (STAG3 cohesin complex component like 4 (pseudogene))
- GLYR1 (glyoxylate reductase 1 homolog)
- LCMT2 (leucine carboxyl methyltransferase 2)
- ELAVL3 (ELAV like RNA binding protein 3)
- ATP6V1C1 (ATPase H+ transporting V1 subunit C1)

Decreased expression (96):
- LMO2 (LIM domain only 2)
- COL4A5 (collagen type IV alpha 5 chain)
- PRB3 (proline rich protein BstNI subfamily 3)
- CLSPN (claspin)
- HSPB6 (heat shock protein family B (small) member 6)
- RUSC2 (RUN and SH3 domain containing 2)
- RPAP1 (RNA polymerase II associated protein 1)
- KBTBD11 (kelch repeat and BTB domain containing 11)
- ZBTB44 (zinc finger and BTB domain containing 44)
- DTX2 (deltex E3 ubiquitin ligase 2)
- CHML (CHM like Rab escort protein)
- ETAA1 (ETAA1 activator of ATR kinase)
- CDK3 (cyclin dependent kinase 3)
- KCNK12 (potassium two pore domain channel subfamily K member 12)
- GLRA1 (glycine receptor alpha 1)
- PTPRCAP (protein tyrosine phosphatase receptor type C associated protein)
- NPR3 (natriuretic peptide receptor 3)
- DNAJC28 (DnaJ heat shock protein family (Hsp40) member C28)
- LMBR1L (limb development membrane protein 1 like)
- VASH1 (vasohibin 1)
- BAG4 (BAG cochaperone 4)
- UBQLN4 (ubiquilin 4)
- HCFC2 (host cell factor C2)
- PEX26 (peroxisomal biogenesis factor 26)
- PRSS53 (serine protease 53)
- FBRS (fibrosin)
- DSPP (dentin sialophosphoprotein)
- CXADR (CXADR cell adhesion molecule)
- PDE6C (phosphodiesterase 6C)
- VGF (VGF nerve growth factor inducible)
- H3C11 (H3 clustered histone 11)
- NEUROD1 (neuronal differentiation 1)
- SAYSD1 (SAYSVFN motif domain containing 1)
- FAM53B (family with sequence similarity 53 member B)
- OR7E156P (olfactory receptor family 7 subfamily E member 156 pseudogene)
- LOC202181
- FLRT3 (fibronectin leucine rich transmembrane protein 3)
- MBL1P (mannose binding lectin 1, pseudogene)
- GNA14 (G protein subunit alpha 14)
- ABI3BP (ABI family member 3 binding protein)
- RELB (RELB proto-oncogene, NF-kB subunit)
- FLJ21369
- HSD17B14 (hydroxysteroid 17-beta dehydrogenase 14)
- RAB3IL1 (RAB3A interacting protein like 1)
- SEC14L2 (SEC14 like lipid binding 2)
- SNTA1 (syntrophin alpha 1)
- STIM1 (stromal interaction molecule 1)
- H3C2 (H3 clustered histone 2)
- PRKACG (protein kinase cAMP-activated catalytic subunit gamma)
- PLAT (plasminogen activator, tissue type)
- SPINK1 (serine peptidase inhibitor Kazal type 1)
- CD79A (CD79a molecule)
- ZCCHC24 (zinc finger CCHC-type containing 24)
- GNG4 (G protein subunit gamma 4)
- UGGT2 (UDP-glucose glycoprotein glucosyltransferase 2)
- FLJ22184
- MACF1 (microtubule actin crosslinking factor 1)
- ELOA2 (elongin A2)
- PRF1 (perforin 1)
- KDM8 (lysine demethylase 8 (putative))
- DDX54 (DEAD-box helicase 54)
- CLCN2 (chloride voltage-gated channel 2)
- PMEL (premelanosome protein)
- ZNF816 (zinc finger protein 816)
- H2BC15 (H2B clustered histone 15)
- CDKL3 (cyclin dependent kinase like 3)
- KPNA5 (karyopherin subunit alpha 5)
- PAIP2B (poly(A) binding protein interacting protein 2B)
- USB1 (U6 snRNA biogenesis phosphodiesterase 1)
- ABLIM3 (actin binding LIM protein family member 3)
- AFF4 (ALF transcription elongation factor 4)
- SREK1IP1 (SREK1 interacting protein 1)
- GPC3 (glypican 3)
- NALF1 (NALCN channel auxiliary factor 1)
- STARD5 (StAR related lipid transfer domain containing 5)
- ABCC4 (ATP binding cassette subfamily C member 4 (PEL blood group))
- CTIF (cap binding complex dependent translation initiation factor)
- ZNF219 (zinc finger protein 219)
- MAP1S (microtubule associated protein 1S)
- SAMD9 (sterile alpha motif domain containing 9)
- CD3D (CD3 delta subunit of T-cell receptor complex)
- GADD45G (growth arrest and DNA damage inducible gamma)
- SMA4
- NEUROD4 (neuronal differentiation 4)
- TDRD12 (tudor domain containing 12)
- ELSPBP1 (epididymal sperm binding protein 1)
- MFAP2 (microfibril associated protein 2)
- SPINK5 (serine peptidase inhibitor Kazal type 5)
- MUC3B (mucin 3B, cell surface associated)
- KRT31 (keratin 31)
- RPRD2 (regulation of nuclear pre-mRNA domain containing 2)
- TLN1 (talin 1)
- CDHR2 (cadherin related family member 2)
- SLC12A5 (solute carrier family 12 member 5)
- VIPR1 (vasoactive intestinal peptide receptor 1)
- COQ10B (coenzyme Q10B)
